Organism: Mus musculus
Source: Enrichr library RNAseq Automatic GEO Signatures Mouse
Set type: genes differentially expressed between conditions of a GEO RNA-seq study

Up-regulated or higher (250):
1700013H16Rik, 4930578G10Rik, A430060F13Rik, AA543401, AA623943, Abca17, AC133103.5, AC165294.3, Adcy2, AF067063, Agmat, AI464131, Ajap1, Ajuba, Amhr2, Apom, Arg1, Arhgap45, Asb16, Atcay, B020004C17Rik, Bcl2l14, Bex6, Btbd18, Calcoco2,
Catsperz, Ccdc160, Cct8l1, Cd200r1, Cd63, Cdc5lrt10, Cdc5lrt7, Chka, Chrna10, Crxos, Cst6, Cst7, Ctag2l2, Ctsc, Cux2, Cwc22rt1, Cwc22rt2, Cwc22rt4, Cwc22rt5, Cwc22rt6, Cwc22rt7, Cyp2d41-ps, Defb52, Dkkl1, Dppa3,
Dusp26, Eif1ad3, Elovl6, Eva1a, Exoc3l2, Fbxo15, Fcgr3, Fem1c, Fgf4, Ficd, Flvcr2, Fthl17b, Fthl17d, Fthl17e, Gabbr1, Gal, Gldc, Gm11517, Gm11544, Gm11546, Gm11839, Gm11841, Gm11843, Gm12612, Gm12613,
Gm12614, Gm12616, Gm12617, Gm12619, Gm12620, Gm12621, Gm12622, Gm12624, Gm12626, Gm12627, Gm12895, Gm12896, Gm13034, Gm13040, Gm13135, Gm13231, Gm13360, Gm13394, Gm13498, Gm15455, GM15662, Gm15739, Gm16270, GM17420, Gm18943,
Gm21037, Gm21542, GM21731, GM21915, Gm28645, Gm29013, Gm4204, Gm44922, Gm4799, Gm4850, Gm4971, Gm5117, Gm5541, Gm5542, Gm5543, Gm5612, Gm5939, Gm6189, Gm6793, Gm7285, Gm773, Gm8032, Gm8116, Gm9, Gm9131,
Gm9531, Gpr161, Grip2, Guca1a, Hba-a1, Hcrt, Hes1, Hesx1, Hexb, Hipk1, HIST1H2AP, Hsd17b14, I0C0044D17Rik, Icam1, Ifi35, Igkv6-14, Ints6l, Kdm3a, Klhl11, Kpna2rt, Krit1, L1td1, Lck, Tgs1, Lst1,
Lta, Mageb6-ps, Mfap5, Mpl, mt-Atp8, mt-Nd2, mt-Nd3, mt-Nd4l, Mt1, Mt2, Mtrnr2l7, Nefl, Nme2, Npc1l1, Nxf7, Obox3, Obox3-ps5, Obox6, Obox8, Or10al2, P4ha2, Papolb, Parp10, Pgr15l, Plaat3,
Ppp1r2-ps7, Prame62, Pramel11, Pramel18, Pramel30, Pramel3a, Pramel3b, Pramel3c, Pramel3d, Pramel3e, Pramel6, Pramel7, Prps1, Psg16, Pygm, Rab19, Rab39a, Rcn3, Rfpl4b, Rgs11, Rinl, RP23-402O17.1, RP24-147O12.1, Rpl3-ps1, Rpl36-ps8,
Rpl3l, Rps18-ps6, Sardh, Scd1, Sfi1, Slc19a3, Slc1a5, Slc22a20, Slc25a20, Slc27a5, Slc34a2, Smtn, Sp6, Spopfm2, Spz1, St6galnac4, Stac2, Taf7l, Tcstv5a, Tcstv6a, Tcstv6b, Tdpoz1, Tdpoz2, Tdpoz8, Tdpoz9,
Tdpoz9-ps1, Tex101, Tfpi2, Timd2, Tmem191, Tmem72, Tmem92, Tnfaip8l1, Tnfaip8l2, Tnfrsf22, Trim43a, Trim43b, Tsc22d3, Tsx, Ubtfl1, Utp14b, Zbtb8a, Zc3hav1, Zcchc13, Zfp280c, Zfp30, Zfp352, Zfp353-ps, Zfp54, Zfp599

Down-regulated or lower (250):
Uhrf1, Dnmt1, Mrpl35, Anks6, Glmn, Cops3, Gdpd1, Kdm5d, Fap, Txnip, S2bpcox16, Cpeb1, Cox7a2l, Actn3, Uqcrq, Kif17, Map3k6, Dnajb1, Acp1, Gm9800, Sil1, Tubb6, Cirbp, Crbn, Oas1h,
Mtmr14, Rpl37rt, Ooep, Oas1c, Nsf, Gm21244, Glrx, Hsd17b8, Got1l1, Cpsf4l, Gm5776, Rps6-ps4, Gng3, Prdx1, Uqcrc2, Tsg101, Ube2w, Gm14388, Eif2b1, Fbxw15, Ccdc201, Banf1, Gm20775, Ldhb, Gm20657,
Elp6, Nlrp5, Gm8741, Mapk1ip1, Plat, Atp6v1e1, Arl2, Zfyve21, Cisd1, Gja4, Ccl27a, Pam16l, Pdcd5-ps, Gm12671, Sack1f, Miox, Zfand2b, Gm6863, Eif3m, Ndufa10, Chchd6, Gm4374, Txndc9, Ubb-ps, Fbxw24,
Slc25a1, Gm10146, Or13p8, Serpine2, Magea9-ps, Tle6, Gm2810, Prom1, Hat1, Khdc3, Atp6v1g1, Smarce1-ps1, Ndufs7, Gsta2, Rdx, DUSP13, Oas1e, Gm8797, Bloc1s1, Gadd45gip1, Zp3, Gtsf1, Gm10231, Astl, Fbxw26,
Gm15427, Sec61g, Ints12, Pfdn4, Ndufb11, Dync2li1, Rnaset2b, Gm12168, Kpna2, Pdcd6, Gyg1, Padi6, Sdhd, Aven, Ik, Zar1, Kdg4, Rps13-ps2, Cst3, Zp1, Pdzk1, Pfn1, Vdac3, Rpl36-ps12, Gm13167,
Rpl36a-ps2, Gm14443, Fam47e, Ndufa8, Polr1has, Ndufaf3, Mrps31, Kdm1b, Tmem245, Gm10705, Mterf4, Asgr2, Jkamp, Zfp57, Tacc3, Gm15500, Acer3, Nup37, Nlrp14, Tlcd2, Gm15452, Psenen, Slbp, Bace2, Gm13461,
Tdrd5, Dazl, Thap7, Gm9791, Ftdc2, Cage1, Vkorc1, Sgf29, Med17, Ndufs5, Cyb561d2, Spc24, Cldn4, Zfp473, Pdcd5, Atp2c2, AC125149.2, Zp2, Nlrp4f, Mcoln1, Mocos, Mos, Patl2, Or1ab2, Rasa4, Ccno,
Setd4, Erhrt-ps, Pls1, Gdf9, Dera, Psmb2, Xdh, Sec22a, Cyb5a, Mrpl58, Gm4459, Gm12918, Sfr1, Atp6-ps, 4930562C15Rik, Il1r2, Akr1a1, Uchl1, Elobl, Gm20509, H2ac19, Rsph3b, Rbx1-ps, Ddx25, Disp1,
Pecr, Dppa5a, Nobox, Gm6264, Ces5a, Atp5f1e, Mrpl55, Lamp1, Psmb6, Mrpl14, Otub1, Pdcl3, Eif1ax, Ubb, Tdrd1, Kat8, Skp1, Atp4a, Tuba1c, Ssb, Zkscan3, H1f8, Lancl1, Tmem14c, Cops5,
Hsp90aa1, Ftdc1, Pfdn1, Psma7, Gm1866, Timm9, Npm2, Drap1, Hint1, Nkd1, Gm10359, Akr1c21, Gtf2a1l, Ndufa11b, Spag7, Myo5b, Lsm3, Cd164l2, Slc7a9, Ndufc2, Gm15542, Gm9385, Cenpm, Ninj2

Set: Stella Excessive Novo Oogenesis GSE78149 9
Study: GSE78149
